Organism: Homo sapiens
Source: Harmonizome dataset NIBR DRUG-seq U2OS MoA Box Gene Expression Profiles
Set type: drug perturbation
Association: gene-drug perturbation associations by differential expression of gene following drug perturbation
Measurement: gene expression by RNA-seq

Increased expression (469):
ID3 NNMT CTSB TIMP1 TAGLN MYL9 S100A6 CRYAB SQSTM1 CHI3L1 GAPDH RPL19 VGF SDC4 RHOC GPX4 KRT17 CST3 RPL28 ARPC1B MAGED2 PDLIM4 ACTG1 TPM2 MDK
IER3 MVP FTL RPL37 ZYX SCAND1 PHC2 TRMT112 MT2A CDPF1 COX6B1 CD63 IL18 GRN ISG15 BLVRB KRT81 APRT PHPT1 ACTG2 ID1 IL24 RPL18A GALE ATP6V0B
PHLDA3 AVPI1 RPS19 IFITM3 SELENOM FKBP2 TRAF4 CTSA POTEF NR4A3 FTH1 ERGIC3 MRPL13 GRINA RHOG GDF15 CCDC85B SERF2 CSRP1 RPS27 BAX RNASEK LMNA SSR4 VAT1
CEBPB HDAC5 RPS2 IDH3G MZT2B SAA2 RPS15 TGFB1I1 RPS9 RABAC1 MZT2A GUK1 ECH1 C12orf57 TRIP6 MPG LY6E A2M RPS5 ITM2C EIF3G UBXN1 GSN CXCL8 NDUFA3
FAAP20 TPGS1 RPL18 FAU BLOC1S1 LYPLA2 RPL13A CTSD SPNS1 FDXR TIMP2 ARPC4-TTLL3 NOP53 CCL3 ITPA PLXNB2 SHISA5 PLPP2 KIFC3 BEST4 PRDX5 SPHK1 RNASEH2A PPIB TNFRSF12A
FLNA NDUFA13 ARL2 ALKBH7 TAF10 LTBR ITGA3 CNTNAP5 NPDC1 CSNK1E INSL4 ISG20 SH3BGRL3 COX5B CEBPD LAMTOR1 TOM1 B3GAT3 DPP7 RPL36 MT1E C8orf82 UBC IFI30 ITGB5
PRAF2 ETV4 COPE VPS25 DUSP2 SNRPD2 SLC6A8 CORO1B TPM4 TSPAN4 NDUFS8 FAM89B NAT14 GSTP1 VPS28 RPL29 MMP3 COMTD1 FAM50A GABARAP SFTPA2 GAA CIB1 CD81 GET3
PTPRA SLC12A5 TMEM205 DLGAP4 MFSD2B TRAF1 NME3 IL4I1 MICOS13 HMGA1 NUPR1 LRRC41 PTP4A3 MFGE8 BIK TRIM47 TRIB3 EGFL7 PHLDA2 P4HB M6PR TMBIM6 YIF1A MEIS3 POLD4
NAXE CUEDC2 ZNRD2 RPL37A MAP2K3 GIT1 IL6 S100A2 MPST GPR137 AUP1 HEXA GNB2 MAFF SLC52A2 GSTO1 TMEM258 RACK1 MCRIP1 AMDHD2 RPL15 BAG6 MAP3K14 CLEC11A BSG
LSR RFNG NOP10 AMPD2 GSDMD DDOST NR4A1 NINJ1 TBCB HGS SLC67A1 EHBP1L1 HAGHL UBA52 SPATA20 IGFBP5 SCYL1 ZNF593 PRKD2 DUSP5 ACTN4 TMEM134 RPS18 BCAR1 MGAT4B
ERCC1 CD276 CCS LRP10 WNT6 RNF220 RPL31 PLCD3 RBM38 HLA-E MIEN1 COX4I1 LEMD1 VEGFB RNF181 TRMT61A RPLP2 PTMS MAPKAPK3 S100A9 ENO3 CPEB2 RELB TMEM160 SOD2
HRNR CUEDC1 NADSYN1 GRIK5 FIBCD1 SMIM29 ATP5ME YIPF2 IGFBP6 PGLS KRTAP3-1 MYL2 PSMB8 TLE5 SCG5 ELOB CNFN ANTKMT MRPL54 TAPBP AURKAIP1 ZNF581 FBXL15 NME4 AGPAT2
RNF145 RUVBL2 PAFAH1B3 SCAMP3 FOXO1 RPLP1 NUCB1 SHC1 C19orf33 METRN SNX8 DYNLRB1 MUC1 F2R HLA-B MIMS2 AIFM2 CHPF CALR VGLL4 SH3GL1 NECTIN4 SMOC1 SEC61A1 FST
FAM234A ZNF219 RPL41 PTOV1 PCOLCE MLF2 HYAL2 BAK1 UBALD2 STX10 SPRED3 BCL2L1 PHB2 IGFBP7 LINC02762 PLK3 RPL4 PCSK1N LAMTOR4 TMEM120A OAF MXRA8 BIRC3 CNPY3 GLMP
DRC4 TRIM8 FGF5 FAHD2B TESK1 ETFB DESI2 GKN1 EPHX1 MAFG COX6A1 WDR1 POMGNT1 CHD3 C19orf81 IFITM2 NKIRAS2 ABHD14A-ACY1 TMED1 EIF3D MAP2K2 TP53I3 DDAH2 CYSTM1 HCFC1R1
CARD6 SAT2 HSD17B10 RPL8 A1BG PPDPF ARHGDIA SERPING1 CYB5R3 CACFD1 AGTRAP CD59 EXOSC4 YDJC TMEM101 UBTD1 TNFRSF1A RAPGEF1 TFPT HS1BP3 EMILIN2 MGST3 PIGT DCBLD2 EEF1D
TBKBP1 SELENOO FXYD5 DENND6B UNCX SSBP4 ZNHIT2 MMP9 EEF1AKMT4 TRAPPC6A RNPEPL1 UBB DAPK3 ABTB1 HSPB1 IL32 CTXN1 OBSL1 RASA4B MLST8 ARC TTYH1 TPTEP2-CSNK1E SIRT2 GRAMD1B
MFSD12 CDC42EP1 SNRPN RPL38 LAGE3 RXRB ROMO1 IFI27L2 TMEM132A PEX39 FES TGFB1 NOSIP TSHZ2 NEURL2 VPS51 SELENON NR1H2 YPEL1 ACYP2 LIMD2 PTPRN NT5C ANKRD1 PIDD1
HIGD2A HLA-A SLC25A6 C11orf68 SLC22A17 IL11 GPAA1 PTN DGAT1 UBXN6 SLC25A39 ERP29 MPV17 NDUFB11 GSTK1 CCL3L1 CLN6 CARD19 RASGRF1

Decreased expression (549):
CLPTM1L, RRM2, EDN2, DHRS2, JPT1, CALM2, PDLIM1, PCLAF, TPM1, AP1M2, BIRC5, SCD, CENPM, HNRNPD, MTHFD2, TUBA1B, TFDP1, RAN, PARP2, MELK, AURKA, DTYMK, STMN1, CYCS, MCM3,
REXO2, COTL1, CDCA3, KTN1, GADD45B, GLS2, FDFT1, PGK1, SNAPC1, TUBB, HNRNPAB, SRSF3, TPI1, CCDC85C, PCLO, KPNA2, ZNF404, TUBB4B, CSE1L, C12orf75, CDC6, SIVA1, XRCC6, ZWINT, PPP1CC,
MSMO1, HNRNPA2B1, XPO1, MAGEA1, TACC3, PSMA1, DNAJC9, ERG28, KRT80, TUFT1, TAF9, SRSF2, FSTL1, PGRMC1, YBX1, TUBB6, TRIP13, DNMT1, TMPO, CYB5A, SUMO2, FEN1, HMGB2, KRT10, SRSF9,
CCNE1, ITGAE, NPM1, RRAS2, COA1, HSPA1A, MRGBP, CCT2, PBK, CHCHD2, POLA2, MRPS7, PRDX1, ANP32B, KIF4A, GLRX5, TFRC, TPX2, NMT2, KPNB1, U2SURP, FOXS1, EIF4G2, TINAGL1, ALDH9A1,
TOP2A, NUP62, UBE2C, RPS12, PTMA, CKS1B, CDCA8, ANP32E, EIF2S1, DYNLL1, TXN2, CYB5B, TYMS, ATP5PF, SRP14, GINS2, CDKN3, NPPB, HNRNPC, JTB, ILF2, YWHAH, TTF2, COPS9, RHOA,
HACD3, MYEOV, NDC1, P4HA2, TOMM5, MTHFD1, PSMD2, ENO1, TXNDC5, HSP90AB1, NDUFAF8, RTCB, TXNRD2, SRFBP1, RPS23, POP7, MRPL14, GLO1, HNRNPA1, NF2, DHCR24, CCNA2, MN1, RCAN3, CLNS1A,
HMGCS1, SDC2, PFDN1, TUBB2B, IDH1, DSCC1, SLC25A21, JPT2, COL1A1, PLCE1, DHCR7, TK1, PHGDH, MKI67, ATP5MC1, MBOAT2, CBX1, LMCD1, YWHAQ, SKA2, GALNT17, NSD2, RBM3, EIF4EBP1, MAPK1,
GNB1, MVK, SET, USP39, CCT6A, PCMT1, SMYD2, EIF5, CENPF, ESCO2, RPS20, CDC42, LAPTM4B, DLGAP5, PFKP, SFPQ, ZXDB, CAPN2, TUBGCP4, OLA1, DENR, DHX9, CCT5, NAE1, ARL6IP1,
TAF7, EIF3B, SNRPG, CCT7, RUSC1, CDCA5, HJURP, CDC45, FAM107B, RXYLT1, NCAPH2, DYNLT1, EIF2S2, FRMD6, MAP2K1, VDAC1, POLR1B, MTCH1, CBX3, EDARADD, RPS27A, ANXA8L1, ZMYM4, AFG3L2, MRPL58,
RHNO1, TUBD1, TRIM58, CDKN2D, MAPRE1, ARHGAP11A, ZCCHC17, AP1G1, MCM6, ANAPC7, NAP1L1, HAUS8, DNAJC5, FOXP1, DDIAS, BUB3, VDAC3, TMSB4X, APOLD1, CPA4, SOD1, MUSK, LRR1, DDX1, UXT,
CMSS1, SFT2D1, PTGES3, TXNL4A, MOB3B, FOXM1, SEPTIN7, ERH, RNASE7, SLBP, EPB41L3, MESD, S100A10, POLR3K, ELAVL1, CLSPN, MYH10, SPARC, TCP11L1, PGRMC2, TCF7L2, PPA1, UQCRQ, GFM2, RPL22L1,
PTCD3, QRICH1, MGME1, CHAF1B, GSTM4, MPC1, SDK1, KCNJ3, ACSL3, DNM1L, PAICS, PSRC1, CENPX, WNT11, CENPH, DPY19L1, KIF20A, PRDX3, RPL34, CREBZF, HSPD1, PTPN21, DNAJA1, SLC2A1, MOGAT2,
PSMD14, SMC1A, PPP2CB, CALB2, ARMCX2, RNF11, TMEM45A, FANCA, SNX7, SMAD7, ABCE1, RPL27, VPS54, LDHA, TMX2, DSN1, SSRP1, VOPP1, CDK1, RAB5IF, RRP36, CFAP58, CKAP2L, DNAJB1, OCIAD1,
RANBP1, CANX, HDGF, GRSF1, BMS1, MASTL, BZW2, DCUN1D5, LAMTOR5, BRD7, KNSTRN, SKA1, ARL3, YWHAG, CD46, USP1, SLC12A7, MAB21L4, UBAC1, APPBP2, KIFC1, UQCR10, CACNA1A, TMED2, USP42,
TGFB2, SERTAD4, PCBP1, CDKN2C, STAU1, TMEM268, RUVBL1, POLR1A, PRPSAP1, HINT1, NIPSNAP2, WDR76, CDK4, AUNIP, NOTCH3, NCAPD2, ATAD2, COL12A1, MAGEA3, BRK1, TSPYL5, RIOX2, SND1, CENPN, COX6C,
TNNI3, CXCL14, NIN, RPS17, LDHB, ORC6, SERBP1, CEP250, COPS3, CKAP4, CREB3L1, SUV39H1, YWHAZ, CHD1L, PTPRF, CENPW, HS6ST1, MCM7, KDM1A, KDELR2, CKLF, TRIM16, PPM1G, MOB1A, DR1,
EIF2AK2, BCAT1, GSPT1, SPPL2A, NDC80, SKP1, HNRNPDL, NUDT15, MPHOSPH9, NFATC2, RSRC2, TUBG1, TMEM126B, RFLNB, RPS16, IPO5, ATOX1, HDDC2, SHCBP1, NSA2, OAT, MCM5, RPS4X, POMGNT2, STRADA,
PFN2, CACYBP, ATP5PB, ANLN, JADE1, SEC61B, EBNA1BP2, PTPRM, PSMD9, LMBR1, GPN1, KIF23, ACTL6A, TUBA1C, MNAT1, FKBP1B, GTF2A2, GINS1, ANXA5, LUC7L3, DEF8, IPO11, CYTH3, ESPL1, TPD52,
EIF3I, MTHFD1L, GDI2, RAI14, SMC4, SNX1, MRFAP1, ACO1, CEP55, RBFA, MED10, RFK, ADD1, PHTF2, RNPS1, HPS4, ELFN2, SMCO4, MRPL37, DUT, CNOT9, MAP1B, CIRBP, NEGR1, NOLC1,
BUB1B, HNRNPA3, SNX5, RPN2, TXNDC9, MAP3K20, AP1S2, LRRFIP2, ASPHD2, DBI, HSPE1, PRKRA, VTA1, DPYSL3, MCUB, PRPF19, CDC25C, UACA, TMEM97, LSM5, LIMS1, SF3A1, ARHGEF39, MAPK14, CKAP5,
ACKR3, STK38, SLC25A5, CNDP2, DPYSL2, KHDRBS1, KIF2C, RPL9, LNP1, TSC22D2, SBDS, SAFB, TBCCD1, CBX2, PDIA6, THY1, SS18, LGMN, NUDT2, GORASP2, POC1A, AMIGO2, DHX40, CCNB2, CLTC,
MORF4L1, KIF5B, COX11, CNN3, PJA1, PSPH, PPP2R2A, NDUFA10, MCM10, ARFGAP3, CSDE1, ARL6IP5, ZMPSTE24, CETN2, VCP, ANXA2, FAM171A1, TSLIG3B, DUSP12, SNX18, ERCC6L, ARFIP1, LSM4, BAZ1B

Gene set: BE-42-IC00_1uM
Dose=1uM, Zygosporin A, actin polymerization targeting ACTA1 (Novartis, 6419417)
Link: https://pubchem.ncbi.nlm.nih.gov/compound/6419417
